Organism: Homo sapiens
Source: Harmonizome dataset LINCS L1000 CMAP CRISPR Knockout Consensus Signatures
Set type: gene perturbation
Association: gene-gene associations by differential expression of gene A following perturbation of gene B
Measurement: gene expression by L1000 assay

Increased expression (250):
RPS4Y1, IGFBP2, RARRES1, CLU, EIF5A, CD99, GRB7, NRGN, SELENOP, NFIB, ACAT2, TMSB15A, CDCA4, CRIP1, MGP, RAB40B, MSMB, NRN1, CPVL, IFITM1, SPARCL1, DCUN1D4, SPTSSA, PLAAT4, PEG3,
CYBRD1, GLG1, OAS3, RAB25, CLEC11A, NUTF2, STEAP1, MBOAT7, ANXA6, LGALS1, SIRT3, CA2, PDP1, FXYD2, SKIC8, SPARC, SERPINF1, FGFR3, CTDSPL, H1-0, HPRT1, MAOB, PRKCB, A2M, SFTPC,
PAK1, ADGRG2, EIF1AY, ACAD8, HNRNPL, STAB1, ENPP2, CSRP3, CADPS2, CALHM2, PLGRKT, BLTP2, SFTPA2, DCXR, IFI6, CLMN, AKR7A3, CCND2, TXNIP, IDH2, PPP3CA, MSMO1, SUB1, RNF130, CD52,
SLC6A8, VDAC1, ARRB2, TMT1A, SKP2, SCGB1A1, CRIP2, NHS, EMP3, GUK1, RAB13, HLA-DQA1, KLF5, SFTPB, DHCR7, FST, FGFR2, CCK, IFITM3, HMGB2, GCAT, LY6E, PTK2, RPS6KA5, MAGEB2,
CHKB, NUSAP1, GANAB, CBR3, GLB1L2, THY1, GLO1, HELLS, HSD11B1, ANPEP, SLC16A1, SMARCD3, PCNA, BBLN, CIAO3, GSTO1, ZBTB18, HOXB2, ABHD10, CARHSP1, GALNT11, PRC1, RRM2, FASN, RAB4A,
RDX, RAPSN, TEX30, AKR7A2, DRC9, TRAM1, KCTD12, YBX3, SELENOW, GRAMD1C, ASF1B, FKBP5, BPHL, TFDP1, ALDH1A2, SPATS2, NPM3, CCNA2, TUBA1A, ESD, NQO2, SERPINA1, ISYNA1, RBBP8, BIRC5,
NDUFB6, MEF2C, RNF141, BCL7C, IFITM2, PADI2, ENTPD1, SIVA1, CAMK2N1, FDPS, GUCY2C, TMC5, NDUFA7, ACTA2, SCRG1, SPR, TYMS, APOBEC3G, HMGCS1, LGALS2, BAD, NCAPD3, HAL, KDM5D, ZFP36L1,
CETN2, ADRA2A, ATAD2, CASP2, CNIH1, IMPDH2, LGALS3, ELP5, FAR2, TSPAN5, DLK1, LTF, THYN1, PLEKHA1, NIPSNAP2, CASP10, F2R, NPTXR, CLDND1, SULT1A1, DIAPH1, FAM120A, TEAD4, LSM2, RHOC,
RNASEH2A, ABI2, ST6GAL1, ARL6IP1, CHN2, KIF20A, CBY1, RAMP1, PLP2, THAP12, TAPBP, CPA3, AP3S1, BNIP3L, HILPDA, CA9, ICAM4, RGS10, GTPBP8, ARF5, CXCL10, SAP30, HADHA, LYPLA1, RIOX2,
MRPL19, GAMT, CP, GAS2L1, NME4, NUDT1, STT3A, SMARCD2, KLHL27, CDT1, NCAPD2, AKT1, AQP4, CD58, C1orf115, MIPEP, NTAN1, CAPZB, CRLF1, MCM4, EIF3I, TMBIM6, RPA3, ALDH9A1, RXRA

Decreased expression (250):
TXNDC9, HSPA1A, AKR1C2, GNG11, TNS3, VLDLR, UCHL1, SERPINB2, KRT14, IL6, HSPA2, HSPB8, CHAC1, AKR1B10, CTSZ, KANK1, SLC25A13, PFKFB3, LEF1, AKR1C1, AKR1C3, THBD, G0S2, AOC1, TM4SF1,
XIC, S100A8, SPRY2, GPX2, CRYAB, ADM, LGR5, DIPK1A, EGR1, SUPV3L1, CCN3, STMN2, TUBB2B, DSG3, NAV2, MARCKS, CLEC2B, PIGB, STC2, POLR2D, SLC38A1, ADGRL2, CXCL8, AKR1B1, EPB41L3,
YTHDF1, CXCL5, CXCL14, QPCT, BASP1, SMAD7, OLFML2A, KRT16, BTF3P11, KCNK12, KRT6A, SEMA5A, CHGB, ANK2, NRCAM, SFRP4, INHBA, PTGER4, TUBA4A, H2AC6, NR4A1, P3H2, TIPARP, DST, MPPED2,
MCM2, PI3, ZMYM2, P4HA2, DCHS1, NAV3, ACKR3, MIR22HG, LRRC8D, EHD3, DNAJB6, ZIC1, CD55, DYNLL1, ZMIZ1, JMJD6, SERPINB1, CEACAM1, ADAMTS1, ACSL1, JARID2, TIMP4, RFTN1, SPRR2B, SLC7A5,
CUX1, SIK1, ZEB2, TRIM29, DACT1, S100A9, CXCL1, CDV3, KIF1A, PLIN1, GADD45A, IL1RN, MAPK6, PLCB4, RHOBTB1, SPRR3, S100A12, IFRD1, LOC283683, FBLN1, EPS8L2, CENPE, DYNC1LI2, APBA2, CDC42EP3,
PLEKHM1, HTR2B, LRRN3, TNC, WIPF1, GOLGA8H, HMGN3, STK26, TENM3, PTPRM, BHLHE41, SWAP70, SPATA20, TALDO1, MAL, CSRP2, PERP, GDF15, KRT15, AOPEP, PIK3CD, SLC30A1, PHIP, HSPH1, MITF,
BTBD3, MSRB2, MFSD1, RANBP2, BABAM2, PRRC2C, PPFIBP2, TGM2, DNAJB1, CTSV, SERPINB5, BEX1, PRAME, MPDZ, XYLT1, RET, GPM6B, CDH2, SLC19A2, LAMB3, CHD7, DNAJB2, PIEZO2, HMOX1, DDIT3,
PARP8, QSOX1, TFPI2, CNTN1, IRF8, ATP1A2, RRAGC, KIN, ATP6V0E1, MYH11, H2BC12, PPP1R15A, LAMP5, TLK2, TAC1, STK38, PMAIP1, BAMBI, PPFIA1, CD38, VGLL4, IGF2R, KMT5B, KCNN2, BACH2,
ADRB2, CALCA, DUSP2, NEFM, RCAN1, ABHD4, AIM2, SOX13, FAM13B, RGS16, CEACAM6, ZC3H12A, ID1, PHLDA3, SLC7A1, TNNC1, KLF9, ATF3, JUNB, ALDH3A1, PHLPP1, DCN, LIMCH1, GPX3, ACAA2,
PTN, KEAP1, CALB1, FGF1, GULP1, SNHG14, TPCN1, GPR137B, GGT1, MATN2, CSRP1, RIT1, SLCO1B3, DEPTOR, ISG20, TMPRSS11E, ENTPD4, MYO6, WDR26, PTER, IL7R, NPC1, SORBS1, CIAPIN1, AMIGO2

Gene set: ULK3
unc-51 like kinase 3.  (NCBI Entrez Gene Database, 25989)
Link: https://ncbi.nlm.nih.gov/gene/25989
